SYM-2081
Homo sapiens, Enrichr library LINCS L1000 Chem Pert Consensus Sigs

Set type: genes differentially expressed after treatment with a drug or compound
Resource: https://maayanlab.cloud/sigcom-lincs/#/Download

Up-regulated or higher (244):
GPM6A TBC1D31 DIP2C METRN SCG2 BUD23 SORD MS4A3 AKT3 SPRR1B GBP2 GNAS RPS4Y1 RARRES1 SPRR1A AKAP12 NCAM1 PELI2 RBMS1 POSTN CRISPLD2 COL4A1 HAS1 CNR1 THOP1
TMPRSS11E CRYAB DAXX WLS PRKACB PDZK1IP1 SLC4A4 CCL4 ADIRF ARHGAP6 LAMA4 ZNF532 ASXL2 TMEM100 STX3 ADAMTS5 IFITM3 PPM1H BMP7 SOX11 KLK2 CPE WIF1 NEFH ZDHHC11
PRPF19 CX3CR1 KRT15 CCSER2 HLA-DRB1 DEFA4 ZEB1 PDLIM5 CD74 ANP32E CSTA PFKP STK26 RHCG EDNRA PLEKHA5 DCN SLC7A1 PAPSS2 ASPM AZGP1 ACE2 DACH1 FBL KLK11
HGF MAGI2 PRC1 CARMIL1 GRIA2 PUF60 ACTA2 BACH2 SPARCL1 GPM6B LUM ARID5B DIXDC1 MEX3D TIMP1 MME SATB2 SERPINB5 ENPEP SOX4 RALA TAF1D SPRR2B NOLC1 KLK7
NFIB PTGER4 DDX10 SCN3A SLC4A1 SLC19A2 NDRG2 CBFB CYB561 GRB7 HLA-B PTGES FKBP5 COL3A1 YBX3 TBC1D30 CALD1 ACVR1B PDZRN3 RFC2 KIF5C GUCY1A1 ATP2B4 S100A8 KRT16
COL11A1 TACSTD2 KBTBD11 TIMM17B HERPUD1 MGP S100A2 TSPYL5 EGFL6 ZIC1 MSMB ROBO1 AHI1 UBE2J1 AKAP11 SEC14L2 CALML5 EIF3B PURA CSRP2 XYLT1 MPO ASAP1 PPME1 CEACAM5
ARG2 FABP7 BCL11A S100A9 PI3 KRT13 UGP2 NOTCH2NLA ACSL5 S100A10 BSCL2 HNMT S100A7 GYG1 TRIM29 NAV2 MORC2 CXCL2 PAK1 MMP12 LRRC15 THAP12 MVP AUTS2 IMPA2
AQP3 DST BAZ1A CD93 RUFY3 CX3CL1 TFPI CCDC86 TENT5A OLFM4 ID4 GPD1L FILIP1L ARID4B SNRPD1 PI4KA AKR1B1 UGT2B28 HLA-DRA TARBP1 SORBS1 NOP16 SYNM BAG6 MYCL
SRPK1 HSP90AA1 PCLO FOXJ3 UCP2 RAB25 SATB1 ACTR3B CYP3A5 LIMCH1 SPARC KLK10 CXCL8 NUPR1 PAGE4 KLK3 CAST FKBP14 SUPV3L1 SLC25A37 SNAP25 NUSAP1 AHNAK KLK8 GPI
CCDC92 PLPP1 XRCC6 TIMP3 MAFB LRPPRC PCDH9 IDH2 ZBTB18 FXYD6 COL5A2 PTPRD BRD7 FTO PHKA1 CNN1 COL1A2 RGS5 LTB

Down-regulated or lower (243):
ABHD6, ADGRG2, ADH1B, ADH5, ADM, AFP, AGR2, AGRN, AHSG, AKR1C1, AKR1C3, ALDH1A1, ALDH2, AMIGO2, APIP, APOA2, AREG, ARF4, ARHGAP29, ARMCX2, ARMCX6, ASS1, ATG4A, AVPI1, BAD,
BAMBI, BAX, BCL2A1, BIN1, BTK, C1QA, C2CD5, CA3, CAMKK2, CAV1, CCDC88A, CCNC, CD164, CD36, CD46, CD79A, CD9, CDKN1C, CERS6, CFH, CHAC1, CHI3L1, CILP, CITED2, CLDND1,
CLEC2B, CLEC2D, CLIC5, COG2, COL2A1, COL4A5, COL4A6, COMP, CPB1, CPOX, CTSE, CXCR4, DAD1, DAPK1, DCPH1, DIPK1A, DLK1, DPY19L4, DUSP6, DYNLT3, EAF2, EFEMP1, EFHC1, EFHC2, EFNB2,
EGR1, EIF1B, EIF5A, ELN, ESR1, ETHE1, ETNK1, FABP4, FADS1, FAM13A, FBLN5, FBN2, FGD6, FOLR1, FRZB, FST, FTH1, FUT8, G0S2, G3BP1, GALNT2, GAS6, GBE1, GCHFR, GGH,
GLA, GLRX, GOLT1B, GPC3, GPC4, GPR37, GPX1, GPX3, GRB2, GREM1, HILPDA, HMGCS1, HPGD, HSD17B2, IL15, INSIG1, IPO13, ITGAE, JPT2, KDM6A, KLF10, KLHL24, LAMA3, LAMC2, LBH,
LDOC1, LGALS3BP, LHPP, LIPA, LPAR1, LRP1, LSM1, LST1, LY6E, LYN, MAPKBP1, MCUR1, MED13, MEIS1, MGLL, MMADHC, MMD, MMP7, MOXD1, MTCL1, MYH10, MYO1D, MZB1, NAT1, NDFIP1,
NIT1, NME3, NPY1R, NR2C1, NSL1, ORC1, OVGP1, OXA1L, P4HTM, PBX1, PDCD10, PECR, PEG10, PEX2, PFN1, PFN2, PGK1, PLXNC1, PNKP, POLB, PPARG, PPBP, PRDX1, PRELP, PRKAR2B,
PROM1, PRSS12, PSMD10, PTHLH, PTTG1IP, PYCARD, RAB11FIP1, RAB11FIP2, RAB4A, RABAC1, RAP2A, RBM34, RBP1, RBP4, RFC5, RHOB, RHOF, RNF167, S100A4, SALL2, SEC11A, SERPINE2, SFRP1, SGCE, SHB,
SIK1, SIRPA, SIRT3, SKP2, SLC2A1, SLC35A3, SLC39A8, SLC7A7, SNAPC5, SNX7, SPAG1, SPINK5, SPON1, STEAP1, STUB1, STXBP2, SUMO3, TFF2, TFRC, TGFB1, TGFBI, THG1L, TIMM22, TIPARP, TLK2,
TMEM14A, TMEM165, TNFRSF11B, TNFRSF17, TNS3, TPSAB1, TPSB2, TRAPPC6A, TSPAN1, TUBB4A, TXNIP, UBE2K, UGT2B17, VAMP1, VSIG4, WFDC2, XCL1, ZNF226
